Organism: Homo sapiens
Source: CM4AI KOLF21J CRISPRi Gene Perturbation Atlas, Harmonizome

Up-regulated genes (228):
ZC3H6 ADGRV1 KLHL22 PAGE4 CXCL14 ZAP70 RORC TMC4 EVPLL SPDYE21 SYTL5 NAA11 TECRL HSD17B13 SLC25A34 XKR7 MPZL2 CSAG2 OAS3 C15orf62 ZBTB16 HSD3B1 CLEC4G NT5C2 BAHCC1
RIBC1 UQCRHL RASGRP3 TDO2 ETV2 OAT LGI1 RAB9B CD28 CHRDL2 MAMDC4 LORICRIN ROPN1 ZIC4 PTGFR LMNTD2 MYH15 POTEI CDC37 TMEM255A SERTM1 ZNF614 KLRF2 ZNF503 CASS4
OR1B1 FGFR3 CCSER1 THPO CA13 CHRNA1 CARNS1 SNX21 CLEC6A H2BC10 BTG4 LAMP5 GNRHR FOXI2 DNAI2 KNG1 CCNB3 NMUR1 SLC25A46 TPPP2 DYNAP TPH1 ZGLP1 MICAL1 PCDHB11
PAX5 TDRD3 DMRTB1 DACH2 CLEC18C HECTD2 GPR26 ZBTB34 PEBP4 ORC4 KCNK4 ABCC11 ZBTB42 C1orf146 CTTNBP2 REEP1 FIGLA ADRA1B FAM240A CAPN1 GJA3 UPF3B SHCBP1L RHOD NUTM2D
NACA2 UBL4A LGALS2 LACTBL1 C1QTNF9B GPRC5A RUMY3 VEGFA AMN H2BC4 PRSS51 FOLR1 CREB3L2 GPRASP1 ADIRF ADAT3 CCNO DMBX1 CSMD3 SMPD1 KCNK2 TIMP3 OCM GDNF OASL
VEGFD ACE2 IL36R OR6F1 ASCL5 DGCR8 CLDN18 TOR4A ADAM18 ZC3H11C TP53AIP1 CCR6 PLAAT4 SLC51B MOBP SULT6B1 DMRTC1B RASA4 LAX1 SMU1 PLAC1 MIA TMEM132C PCDHB9 SMYD1
MAL2 CIDEC MRGPRX3 TMEM176A PRPH HELZ2 CALHM2 MAEL IL22RA1 HCK PHOX2A HSPA1L ADAMTSL2 LRRC74B LIPJ CAPN8 DPPA3 ELOVL3 GADL1 TM4SF20 RAG1 TREX2 SLC30A10 NPIPB9 SELP
KLHL33 SCG2 DUSP29 GSTO2 H2BC15 TTLL9 FGFBP1 GCOM1 CALCA KCNA5 NPIPA7 NKX3-1 PNOC C16orf54 IL17RA CLDN5 ALPG ZNF648 MS4A13 ARHGAP40 CYP17A1 RTN4RL1 SPMIP3 HCRTR1 ILDR1
SSMEM1 RASD1 VWC2L DAOA CFAP99 KCNIP3 CTNNAL1 PARP15 PMP2 SSTR1 ABI3 AWAT2 CIMIP2A CD244 BBOX1 CLCA1 RYR2 TM7SF2 TMEM271 GOLGA8R B3GNT8 CRYGC LMOD3 TREML1 PGM5
HS3ST6 MUC2 SLC12A9

Silenced gene: TRIM22
